Organism: Homo sapiens
Source: Enrichr library RummaGEO DrugPerturbations 2025
Set type: genes differentially expressed after treatment with a drug or compound
Resource: https://rummageo.com/

Up-regulated or higher (54):
- PRODH (proline dehydrogenase 1)
- INSYN2A (inhibitory synaptic factor 2A)
- KSR1 (kinase suppressor of ras 1)
- CMBL (carboxymethylenebutenolidase homolog)
- CCDC196 (coiled-coil domain containing 196)
- RAX2 (retina and anterior neural fold homeobox 2)
- FDXR (ferredoxin reductase)
- EFNB1 (ephrin B1)
- PDE4C (phosphodiesterase 4C)
- LIF (LIF interleukin 6 family cytokine)
- POPDC1 (popeye domain cAMP effector 1)
- TM7SF3 (transmembrane 7 superfamily member 3)
- MGME1 (mitochondrial genome maintenance exonuclease 1)
- RTL8B (retrotransposon Gag like 8B)
- LOXHD1 (lipoxygenase homology PLAT domains 1)
- SLC12A4 (solute carrier family 12 member 4)
- TSPAN2 (tetraspanin 2)
- PLK3 (polo like kinase 3)
- XPC (XPC complex subunit, DNA damage recognition and repair factor)
- PARD6G (par-6 family cell polarity regulator gamma)
- BIK (BCL2 interacting killer)
- SLC52A1 (solute carrier family 52 member 1)
- RNF19B (ring finger protein 19B)
- ABHD4 (abhydrolase domain containing 4, N-acyl phospholipase B)
- RGMA (repulsive guidance molecule BMP co-receptor a)
- ICOSLG (inducible T cell costimulator ligand)
- GRIP2 (glutamate receptor interacting protein 2)
- RRM2 (ribonucleotide reductase regulatory subunit M2)
- DRAXIN (dorsal inhibitory axon guidance protein)
- PPY (pancreatic polypeptide)
- LCE1F (late cornified envelope 1F)
- ZAR1 (zygote arrest 1)
- EI24 (EI24 autophagy associated transmembrane protein)
- CYFIP2 (cytoplasmic FMR1 interacting protein 2)
- LCN2 (lipocalin 2)
- MUC16 (mucin 16, cell surface associated)
- VWCE (von Willebrand factor C and EGF domains)
- SULF2 (sulfatase 2)
- SMTN (smoothelin)
- MEGF6 (multiple EGF like domains 6)
- TSLIG3C (tRNA splicing ligase complex subunit 3C)
- ZNF540 (zinc finger protein 540)
- SSX3 (SSX family member 3)
- IER5 (immediate early response 5)
- ECM2 (extracellular matrix protein 2)
- ADAMTS7 (ADAM metallopeptidase with thrombospondin type 1 motif 7)
- RRM1 (ribonucleotide reductase catalytic subunit M1)
- CFHR2 (complement factor H related 2)
- ABCB4 (ATP binding cassette subfamily B member 4)
- BLOC1S2 (biogenesis of lysosomal organelles complex 1 subunit 2)
- SSU72L6 (SSU72 like 6)
- TP53I3 (tumor protein p53 inducible protein 3)
- DRAM1 (DNA damage regulated autophagy modulator 1)
- ASTN2 (astrotactin 2)

Down-regulated or lower (9):
ALKAL2, CD300LD, DRD5, IL2RA, NOLC1, SCFD2, SIGLEC1, SLC16A5, TOM1L2

Gene set: GSE243720 1 V 0 CYCLOPHOSPHAMIDE HUMAN
Study: GSE243720
